Set: JUNB
Species: Homo sapiens
Database: Harmonizome dataset CM4AI KOLF21J CRISPRi Gene Perturbation Atlas
Description: jun B proto-oncogene.  (NCBI Entrez Gene Database, 3726)
Set type: gene perturbation
Association: gene-gene perturbation associations by differential expression of gene A following perturbation of gene B
Measurement: gene expression by RNA-seq

Increased expression (291):
CD1C OLIG1 RSPO1 DIRAS2 GPR26 GIMAP8 SP7 TCAF2 SLC39A5 TRPV6 C1orf146 LCN10 ARHGAP36 LYVE1 IL22RA1 TMEM176B FGL1 TSGA13 OR1A1 SOX18 PGBDF AZGP1 UMOD HBA1 KCNJ5
FTCD SMIM5 DNAH2 FAM161B PODN RBP3 FXYD3 WFDC11 ALDH1A2 IRX4 LANCL3 CEACAM21 RP1 TMEM132C KCNU1 KCNE1 CRH OC90 LGI1 CRYGA KRT76 OXT BHMT2 LGALS9 GRP
PRR29 NKPD1 CD19 LOC124906892 CCDC190 CIROP STYXL2 IRAG2 HAO2 ROPN1B MYH6 DOK2 XKR3 RTL1 IMPG1 DIPK1C CHCT1 OR9H1 CIMIP7 NOTCH2NLB LOC124903372 H4C15 CTXND1 SPAAR H2BC12L
H4C14 SERTM2 MAJIN FAM228A ASIC5 LOC124903317 OR5H6 RS1 TARP CFHR5 CFHR3 NYAP2 TNFRSF13B CEMP1 ASB15 USP26 DMP1 ARL5C TACR2 GSC S100G NPFF MIP AWAT1 TLR6
SCRT2 SLC22A25 OR6C2 TNFRSF17 ZNF492 CALHM1 RGCC TEX19 SMYD1 KRT17 ERMN CLEC7A TIGIT ALAS2 RORC TAF9B TG SLC17A8 CHIT1 ACSM4 AGR2 FAM135B PDCD1 EGR3 DNTT
GPR119 HHATL SLC32A1 ANKRD63 UGT2B15 SPATA3 RNASE11 KAZALD1 UGT2B17 S100A14 KLHL1 PALMD LMOD3 EREG SUPT20HL2 ENTPD8 PAGE2 CEBPE AMIGO1 NTSR2 KIF4B MGP TSKS RHAG GCM1
C11orf42 OR11G2 MSMP VCAM1 OPALIN CXorf58 LACRT CFP SLX1A LRRC26 ADRA1A GOLGA8J SMPD1 SFTA2 AQP10 CA5A NTN3 TBC1D28 MC5R SYNGR4 GPR62 ABCA10 SLC38A8 MOS POTEJ
SMIM17 FUT6 LAMP5 TRIM7 VTCN1 COX7C YWHAE SPMAP2L REM2 VWA5B1 OR1F1 MTIF3 RRAGA EI24 IKBKG MROH9 KCTD4 FAT4 IMMT RASL12 ITPRID1 CRIPT BRK1 RPS26 GPS2
STK32C PHLDB3 MIER1 SLC35E1 CZIB PIGN ILDR1 LYRM7 EEF2 SCAND1 BTBD10 VPS54 TMEM215 FLACC1 EIF2AK3 CFAP20 FCHO1 EFCAB13 B4GALT5 PGAM1 AP3S1 CCT3 TMEM129 PPP4R3A KCNG2
C5AR1 ITK H3C14 IL4I1 GTSF1 C1orf116 TXNL4A IFNLR1 UGCG C11orf68 RBIS UPF2 ATP5MC3 CYB5R2 CTNNBIP1 PTMS PGBD1 GRK2 SERPINB1 FBL BLOC1S4 VAT1L UBA52 FBXO5 INPP5J
CLDN7 GCNT2 EIF4ENIF1 CLN8 DCLRE1C PRSS12 SERBP1 NAP1L4 PARD3B DNAJB2 ZNF264 KARS1 PSMG2 TPI1 RPS15A ENKD1 AXIN2 SCUBE2 KDELR3 NME6 LRRC20 TUFM SLC2A4RG ARF4 ATP5F1C
TSSK3 GTPBP3 C20orf96 HJURP ERG28 FUS PYCR3 PRKAG2 YIF1A DPP3 THAP11 GPANK1 SNRPB RPL32 SERF1B PDE6D

Decreased expression (133):
ZGLP1 RBM44 CC2D2B RAPGEF3 SIMC1 CAMKK1 SNAI2 SLC28A1 CYP4A22 EYA4 LPA GGN GPR179 ANGPTL8 SNTN AMER2 NWD1 TMC2 EDAR FPR3 SLC6A1 CARD18 C10orf67 DLK1 ARL14EPL
TBX10 SPINT3 ASB9 F7 PTGDS CYP2A6 NDNF JAML MAP3K4-AS1 ACP7 C17orf107 FNDC9 SV2B THTPA TSPAN32 ACBD7 DPEP1 PCDHB16 FAT2 PARP16 ZNF669 ZNF304 ST6GAL2 UBE2E1 MGRN1
ZIC2 PLAA GTF2IRD1 CFAP91 GTF2E1 ARHGAP32 AARS1 PTPRD NTMT2 PRSS53 C2orf80 CLGN PTAR1 WFIKKN1 DYRK4 PKN3 IL3RA MSC CGN RAG2 CATSPERD CASR SLC5A10 SPX PRMT8
CCDC51 SAMD4A RASD2 SLC43A1 DPY30 CACNA2D1 LDLRAD3 RUBCN MAN2C1 OLFM3 H1-6 SOX6 PEX19 CELSR3 ETNK1 CYFIP2 HYPK FOXJ1 CCDC69 RARS2 WASHC4 INTS6 KIF13A PABIR2 BTG3
TOM1 MTBP BMAL2 ATP2B4 ZNF232 MATK ABCB10 CACNA1A SEMA3B LRRC4C KHSRP PODNL1 RDH16 KCNH6 PCDHA5 CATSPERQ TMPRSS5 KPNB1 NCBP1 YPEL3 ACRV1 CPT1B IGSF1 MALRD1 TMEM14A
RUNX2 MID1IP1 ALDH2 DAGLA TRPC3 DDX46 CR2 WDR5B
